Mouse liver 6 months vs 26 months GSE20425 aging:367
Mus musculus, Enrichr library Aging Perturbations from GEO

Study: GSE20425
Set type: genes differentially expressed between older and younger samples
Resource: http://www.ncbi.nlm.nih.gov/geo/

Up-regulated or higher (376):
1600014C10Rik 4833420G17Rik Abcc9 Adam9 Adipoq Ak4 Alcam Aldh1a7 Ambp Amy1 Ang Ang2 Angel2 Ankhd1 Ankrd1 Anp32a Anpep Anxa11 Apbb1ip Apcs Apoa4 Apob Apobec1 Aqp8 Arhgap1
Arhgef1 Arl6ip5 Ash1l Atf5 Atp11a Atp6ap2 Atxn2 AW112010 Bach1 Bag3 BC094435 Bcat2 Bcl10 Bcl3 Brd4 Btbd17 C4a Cacul1 Casp6 Ccdc117 Ccdc6 Ccl2 Ccn2 Ccng2 Ccr2
Cd302 Cd47 Cd63 Cdkl2 Celsr1 Cfhr4 Cfi Cflar Chka Chmp2b Cidea Cidec Clca1 Clcn4 Clmb Cnn2 Cnot3 Cog6 Cotl1 Cp Cpsf4 Csad Ctsc Ctsz Cwc22
Cxcl1 Cxcl10 Cxcl12 Cxcl13 Cxcl2 Cyp2j5 Cyp3a13 Cyp4a14 Cyp51 Dcn Dhcr7 Dhrs3 Dhx36 Dipk2a Dnajb1 Dnajb9 Dsc2 Dync1h1 E2f8 Edem1 Efna1 Lbp Eif2ak3 Eif4g2 Ell
Elmod3 Elovl5 Enpp1 Epas1 Erbb3 Ermp1 Etnk1 Ets2 Extl3 Fabp5 Fam13b Fasn Fas Fbxl12 Fem1b Fgb Fgg Fip1l1 Fkbp9 Foxa2 Gadd45a Gadd45b Gas6 Ggh Gjb2 Gm10845
GM19558 Gm4354 Gpx3 Grina Grpel2 Gsn Guk1 H2-L H6pd Hbb-b2 Hc Herc2 Herc4 Hgfac Hmgb2 Hmgcs1 Hmox1 Hnrnpl Hp Hpx Hsd17b7 Ibtk Icam1 Id2 Idi1
Ier3 Ifi27 Ifi47 Ifih1 Ift20 Ighg Ighg1 Ighg2b Ighm Ighv1-74 Ighv10-3 Igk-V1 Igkc Igkj1 Igkv12-46 Igkv4-58 Igkv4-59 Igkv4-72 Igkv4-74 Igkv4-91 Igkv6-15 Iigp1 Il13ra1 Il1b Il1r2
Il1rn Il6st Inhba Inhbe Iqgap2 Irf1 Itga5 Itih3 Itih4 Jchain Junb Kdm3a Kdm6a Kif1c Klf10 Klf6 Klhl24 Kmt2e Lbr Lcn2 Lcp2 Lgals1 Lgals3bp Lgalsl Lilrb4a
Lilrb4b Lipa Litaf LOC544903 LOC674800 Lpgat1 Lpl Lrg1 Lrp1 Ly6e Lyz2 Man2a1 Marchf7 Marco Mbtd1 Mcl1 Med1 Meg3 Mob1b Mpeg1 Mthfr Mx2 Myh9 Nek6 Net1
Nfe2l2 Nfib Nfkb2 Nfkbia Nfkbiz Nfyb Nipbl Noct Myc Npc1 Nr1d1 Nr5a2 Nrip1 Nrp1 Nudt9 Oga Ogt Onecut1 Id3 Orm1 Orm2 Orm3 P2rx4 Pard3 Pawr
Pdia3 Pdia5 Pdk4 Peli1 Phf12 Phf23 Phlda1 Pik3r1 Pisd Plac8 Plec Plin2 Pls3 Plscr1 Plscr2 Pltp Ppara Pparg Prkar1a Pkd2 Prkd3 Pros1 Prtn3 Psmb8 Ptprg
Pura Qki Rad51b Raet1a Rara Rbm3 Rbm39 Rell1 Rest Rhob Rhod Rhou Rhpn2 Rin2 Rnase4 Rnd2 Rp9 Rras S100a11 S100a6 S100a8 S100a9 Saa-ps Saa2 Saa3
Sat1 Scd1 Scpep1 Serpina10 Serpina12 Serpine1 Serping1 Sf3b1 Shisa5 Slc10a2 Slc16a1 Slc17a1 Slc25a47 Slc26a1 Slc3a1 Slc4a4 Slc66a3 Smad1 Smc3 Snrpd3 Socs2 Socs3 Sowahc Sp1 Sp3
Spata13 Spg21 Spred2 Sqle Srgn St3gal3 St6gal1 Stat3 Syne4 Tab2 Taok3 Tbc1d24 Tbk1 Tbx3 Tcf4 Tdp2 Tent5c Tfr2 Tgfa Tirap Tm7sf3 Tm9sf2 Tmem176a Tmem176b Tmsb4x
Tnfaip3 Trbv3 Trim25 Ubqln2 Ugcg Unc93b1 Vnn1 Vrk3 Wac Wdr6 Wfdc2 Wfdc21 Wnk1 Wwtr1 Xbp1 Xiap Xlr3b Zfand5 Zfp110 Zfp36l1 Zfp612 Zfp62 Zfp644 Zfp68 Zfp871

Down-regulated or lower (224):
2610042L04Rik, 6820431F20Rik, AA517650, AA675035, Abcc3, Acaa1b, Acads, Ccr9, Acot1, Acsl1, Adam3, Agxt, Ahcy, Akr1b7, Alas1, Amy2a4, Ankrd13c, Ap3m1, Aplf, Aqp1, Arg1, Tat, Azin1, Bach2os, Bhmt,
Btk, C79246, Ca14, Ca3, Calm4, Cavin2, Ccdc142, Cdk1, Ces3a, Chchd10, Chmp1b, Clca1, Clec4f, Cmbl, Cps1, Cpt2, Crhr2, Cryl1, Cyp1a2, Cyp2a12, Cyp2a5, Cyp2b10, Cyp2c50, Cyp3a11, Cyp3a16,
Cyp4a10, Cyp7a1, Cyp8b1, D2Ertd127e, D4Ertd58e, Dbp, Dct, Ddit4, Ddt, Dmap1, Dnaja1, Dusp6, Dynlt1b, Ell2, Elovl2, Elovl3, Ephx2, Erv4, Esrp2, Ethe1, Fcna, Fis1, Fkbp4, Fkbp5, Fmo1,
Fos, Fosb, Fv1, Gal, Gamt, Gcdh, Gdap1, Rgs16, Gm10126, Gm10221, Gm14632, Gm15987, GM19286, Gnmt, Gps1, Grem2, Gsta2, Gstm2, Gstm3, Gstm6, Gstp1, H3c7, Hal, Hes6, Hgd,
Hoxc6, Hpgd, Hsd17b10, Hsd17b2, Hsd3b2, Hsd3b3, Hsd3b5, Hsd3b6, Hsph1, Igfbp2, Inmt, Ivns1abp, Keg1, Lect2, Lifr, Lman2, Lpin1, Lrrc8c, Lta4h, Mafb, Map2k6, Mcm10, Mcpt2, Mki67, Mogat2,
Mpzl2, Mrc1, Mrps10, Mrps16, Mrps18b, Mrps31, Mthfs, Mtrf1l, Mup3, Mup4, Mup5, Ndrg2, Nme6, Nnmt, Nnt, Nr0b2, Nr1i3, Nr4a1, Pah, Pald1, Papss2, Peg10, Per2, Pfkfb1, Pgs1,
Phb1, Phyh, Pim3, Pold2, Postn, Ppl, Ppm1m, Pptc7, Prdx1, Psmb3, Psme1, Ptpn12, Rae1, Rangap1, Rapgef4, Rarg, Rarres2, Rasd1, Rcan1, Retsat, Rhag, Rpl32, Rps4l, Scgb1a1, Scin,
Sdhb, Sdhd, Selenbp1, Serpina3k, Serpina6, Sgk1, Sinhcaf, Six1, Slc22a28, Slc22a30, Slc25a15, Slc25a25, Slc29a1, Slc2a2, Slc37a4, Slc39a4, Slc7a2, Smpd2, Sox2, Spice1, Srm, Srp19, Srrm2, Sspo, St3gal5,
Sult1a1, Sult1d1, Sult5a1, Sva, Tcta, Tdo2, Thrsp, Tiparp, Tle1, Tmem147, Trgv3, Trim47, Tsku, Tubb2a, Txnrd3, Ube2c, Uncx, Upp2, Uqcc5, Uqcr10, Usp2, Vip, Wsb1, Zbtb16
